Organism: Homo sapiens
Source: Harmonizome dataset LINCS L1000 CMAP CRISPR Knockout Consensus Signatures
Set type: gene perturbation
Association: gene-gene associations by differential expression of gene A following perturbation of gene B
Measurement: gene expression by L1000 assay

Increased expression (249):
MGLL, NUDT9, SPRED2, XIC, LCN2, CLTB, IFI27, SLPI, AQP3, EEF1A2, HMGCS1, IL1R1, HSPB1, IFI44, AURKB, KRT7, TSPAN13, JAK1, HSPA1A, ECM1, PLXNB2, HSPB8, ELK3, WWC1, MX1,
VWF, QPRT, CRISP3, KRT14, ACTN4, ALCAM, PFKFB3, TNIP1, C7, HMOX1, FABP4, ISG15, DHRS2, AGR2, SLC12A2, ALDOA, MYBL2, MALT1, PSCA, CDKN1A, GAREM1, IL32, UPK1B, ATP6V0B, TWF2,
TUBA4A, STXBP2, IFIT1, LPIN1, ADGRE5, GSTP1, MBD2, MAGEA3, WDTC1, RHOF, AMDHD2, MMP7, TNFAIP3, SRPX, H1-0, RHCG, RUNX3, HOXC6, UCP2, TNFRSF1A, CRK, SPHK1, CPT1A, LTBP2, S100P,
HOMER1, MVP, TGFBI, RRAGD, HS2ST1, RFTN1, MAPKAPK2, POLR2I, KLK10, RRAD, COPS7A, SPRR3, TPM2, MT1X, CLDN1, SASH1, MTUS1, GRINA, CUX1, FBLN5, TNFSF13, ID3, CXCL1, TAP1, LIMCH1,
SGK1, BCAR3, MAT2A, CEBPA, BAX, NFKBIA, ADIPOR2, CXCL5, CRIP1, CLDN5, ZBED2, CTTN, MAP7D1, LGALS3BP, BRD4, KLK11, MYH11, BCL3, WASHC4, CXCL6, SIK1, MT1HL1, SPRR2B, TNNC1, LRP4,
ITPRID2, BIK, SORL1, CCND3, RUNX1, KLC1, CLIP2, GNAI2, ETV5, ZYX, PDGFRA, EPHA2, FGG, FGFR1, GOLGA8A, CXCL12, TNFRSF10B, ERG, PKD1P1, NEAT1, TRIM16, CYP4B1, OAS3, BIRC3, MBOAT7,
SYNM, IFIT3, SORBS3, USP22, MAGEA12, SERPINB5, CRISPLD2, MMP2, BMP2, KLF5, ADGRG6, GPX3, KRT13, ELF1, MFAP5, HNRNPA0, CLEC11A, SLC43A3, LAMA2, RAB11FIP1, MAGEA1, IGF1R, LAMP1, TAX1BP3, IL6,
MRC2, S100A11, AKR1B10, NPC1, ANO1, UBA1, ASAP1, RBMS1, MUC5B, IFI44L, PSMD2, ROBO1, ZNF185, STAT3, HERC6, PLIN3, RET, CACNA1D, GNAS, AKR1C2, GALNT14, MT1H, RUBCN, TCIM, CFD,
ALDH3B2, DPT, NCOR2, OSMR, NXN, RUVBL1, RYR1, PDLIM2, FHOD1, COL14A1, MGAT4B, ANXA3, KLHL21, LARP1, PAPPA, VPS4B, HOOK2, MKNK2, TM4SF4, CFH, MSX1, ABCC5, KIF2C, MINK1, SFXN3,
LMCD1, CIRBP, TFRC, CLIC5, METRN, PLOD3, ETFB, GPD1L, PLLP, TULP3, VPS37B, CLDN10, RRP12, AREG, SPARCL1, KLF6, COL15A1, NUDC, TRAF4, DYNC1H1, LOC105375355, BGN, SST, LIPG

Decreased expression (249):
RPS4Y1, TMEM158, APOBEC3G, RNASE1, BEX1, HPGDS, HPGD, RNASE6, IGFBP5, HNMT, VEGFA, CASP1, DNAJB9, SCN3A, BPHL, POSTN, TUBB2A, AOC1, RPS5, CDC42EP3, BMP4, TRIB2, ALDH3A2, KDM5D, CITED2,
FRZB, EIF1AY, LITAF, CPA3, SLC16A1, MNDA, TLK2, ADM, TSPAN7, SCD5, SPINK4, CD69, RGS4, IGSF6, ADORA2B, CNPY3, GPR37, PAGE4, COL4A5, ECI2, RNF128, CHN2, FIS1, GCLC, CA14,
CD48, CHI3L1, TLR4, CNTNAP2, ADIRF, C1orf54, GLO1, OPHN1, ANG, TXLNA, HSD17B6, DNAJA3, LPAR1, VSNL1, LPAR6, SERPINA1, COG7, CCNB1IP1, COMMD10, CCR2, PCK1, TIMP3, HMGB2, LY86, CRYL1,
RCAN1, GNG10, MRPL17, BCL2A1, NRN1, GIMAP6, RALB, FCGR2B, HILPDA, ENPP4, MKNK1, ABCG2, NREP, EPHX2, TMEM14B, INSM1, CNN3, AKT3, PARM1, GNS, RGS1, TIMM22, LCP2, SERPINI1, ALDH6A1,
ITGA4, RPA2, PPP3CB, RXYLT1, EDEM3, ACSM3, BIN2, PSMA2, CHP1, SLC5A6, FAR2, HMGN4, LGALS13, GPR183, TLR1, GJA1, MEA1, TMBIM4, CHI3L2, SAMSN1, RIMS3, CKS2, ELOVL5, CTSH, NELL1,
LGALS2, CLEC4A, NAV3, NUDT11, CLEC7A, RSL24D1, SNX10, DLEU1, FGR, METTL5, PECR, PTPRN2, MMP12, RAB27A, TMEM230, UXT, SLC14A1, RPL10A, CD200, SERPINF1, SULF1, PRDX4, CLDND1, IVNS1ABP, AP1S2,
EPHA4, CCR5, CETN2, ARPP19, ACOT13, GPRC5B, CREBL2, GSAP, TDP2, MPHOSPH8, CAND1, ASS1, TMEM176B, GCK, IL7, EIF3M, TMSB15A, IL33, MAGEH1, LMO3, LAIR2, CDH1, GABBR1, RGS10, IPO5,
RUBCNL, COLEC12, GIMAP4, GPR65, JAK2, LTA4H, ZNF277, LEMD3, DCUN1D4, CCNA2, FCGR2A, PTGER4, PRKCB, MPC2, TBX3, EFNB2, ENPP1, FGL2, CX3CR1, RRAGA, EIF3L, HSPA13, ARPC5, RAB40B, CLCA1,
KCNJ2, MAGT1, CHMP5, ITPR1, GZMA, HMGB3, CD300A, CXCR4, CASD1, ANKS1B, CA11, MPP1, EEF1E1, GPR18, SAR1B, AKR7A3, MARCHF1, PCP4, APOC2, ARHGAP15, SLC2A3, NPIPB3, ZNF652, PFDN5, DUSP1,
ACTR3, UGT2B17, PPT1, RANBP1, DPH5, EEF1B2, TRMT5, CLDN8, RPA3, PTPN22, HERPUD1, SLC17A5, HMGN2, LYRM4, SEC14L2, ARL4A, ZSCAN18, ST18, BTF3P11, RRS1, CUL4B, SPOCK1, HOXA10, CLEC5A

Set: CD99
CD99 molecule. The protein encoded by this gene is a cell surface glycoprotein involved in leukocyte migration, T-cell adhesion, ganglioside GM1 and transmembrane protein transport, and T-cell death by a caspase-independent pathway. In addition, the encoded protein may have the ability to rearrange the actin cytoskeleton and may also act as an oncosuppressor in osteosarcoma. Cyclophilin A binds to CD99 and may act as a signaling regulator of CD99. This gene is found in the pseudoautosomal region of chromosomes X and Y and escapes X-chromosome inactivation. Three transcript variants encoding different isoforms have been found for this gene. [provided by RefSeq, Apr 2013] (NCBI Entrez Gene Database, 4267)
Link: https://ncbi.nlm.nih.gov/gene/4267
